Id4 Dictate State Spermatogonia GSE93772 1
Mus musculus, Enrichr library RNAseq Automatic GEO Signatures Mouse

Study: GSE93772
Set type: genes differentially expressed between conditions of a GEO RNA-seq study

Up-regulated or higher (250):
1700128F08Rik, 4930486L24Rik, 9930111J21Rik2, Abcc3, Abhd3, Abhd4, Abr, Adam19, Adamts10, Adgrl2, Agpat4, Aif1, Akr1b8, Aldh1a1, Amhr2, Anxa5, Arhgap18, Arhgap31, Arhgef5, Arl8b, Arrdc3, Atf3, Axl, B4gat1, Bcl6b,
Bhlhe40, Bin1, Bmp4, C1qb, C1qc, Caps2, Cavin1, Ccl24, Ccl4, Ccn1, Ccnd2, Ccng1, Cd14, Cd28, Cd300c2, Cd53, Cd68, Cd83, Cd86, Cd93, Cdc42ep3, Cdh3, Cdkn1a, Cdkn3, Chp2,
Clec12b, Clec4n, Coro1a, Cpe, Crmp1, Csf1r, Cst12, Ctsc, Ctss, Dab2, Dalrd3, Dhrs7, Dmrt2, Dusp6, Ecm1, Eda2r, Edar, Egr2, Emb, Epha2, Ephb1, Erbb3, Etl4, Etv4, F13a1,
F2r, F2rl1, F830016B08Rik, Fam111a, Fam234b, Fcer1g, Fcgr2b, Fcgr3, Fcgrt, Fcrl2, Fgl1, Fmn1, Fst, FUT10, Fxyd6, Fyn, Gatm, Gcnt4, Gfra1, Gja1, Glrx, Gm14226, Gm16223, Gm17132, GM17555,
GM17615, GM21750, Gm2a, Gm3052, Gm37102, Gm42669, GM9747, Gprc5a, Gpx1, Gramd1a, Grb14, Gsta4, Gstm1, Gstm2, Gstm6, Gstt2, H2-Ab1, Hcls1, Hebp1, Helz, Hhex, Hoxb6, Hpgd, Hs3st3b1, Icam1,
Id4, Ifitm2, Ift70a1, Il17rd, Impact, Inha, Itpkb, Kank3, Kat2b, Kcna1, Kctd14, Kif3c, Klk13, Laptm5, Ldhb, Lgals3bp, Lhx1, Lipa, Lrp1, Lrp10, Lyz2, Lzts1, Maf, Man2a1, Map7d3,
Mapk11, Med13l, Med14, Mgst1, Mical1, Mical2, Mmd2, Mpeg1, Mpzl2, Mrc1, Mro, Ms4a6d, Ms4a7, Msr1, Myadm, Myo18a, Nefm, Nfkbia, Nid1, Nr5a2, Nrp1, Nxnl2, Or2y7, P2ry12, Pabpc6,
Pax7, Pcdh1, Pclaf, Pcyt1b, Pf4, Phf19, Pik3cd, Pik3cg, Pitpnc1, Pla2g7, Plaur, Plxdc2, Plxnb2, Pmaip1, Prss35, Ptpn13, Ptprn2, Rab31, Rab4a, Rcsd1, Reep2, Rhbdl3, Rhoc, Rhox2a, Rhox2b,
Rhox2f, Rnase4, Rnf122, Rps6kb2, Sat1, Scmh1, Selenop, Septin6, Serpina5, Serpinh1, Shbg, Shisa5, Slc26a7, Slc35f2, Slc66a2, Slc9a9, Slfn9, Sorbs3, Sox13, Sparc, Spry1, Spry4, Sytl4, Tacc1, Tceal9,
Tcf19, Tcl1, Tgif1, Thnsl2, Timp1, Tmc6, Tmc8, Tmem132c, Tmem154, Tmem184a, Tmem59l, Tmsb4x, Tnfsf12, Tnfsf4, Tor3a, Tor4a, Lcp1, Tpm1, Trem2, Tril, Tspan31, Tubg2, Tyrobp, Ugt1a7c, Usp44

Down-regulated or lower (250):
1700013H16Rik, 5031439G07Rik, Aaas, Aamdc, Abcc4, Abcc8, AC149090.1, Aco2, Adap1, Adck5, Adissp, Adsl, Aif1l, Aifm2, Aifm3, Aldh1a2, Aldh9a1, Aldoc, Alox12b, Ano1, Ano10, Apln, Arfgap3, Asb8, Asns,
Ass1, Atcay, Atf1, Atp10a, Atp6v1c1, Atpsckmt, Azin1, Bcas3, Bmp7, Bnip3, Bola2, Ca14, Cacnb3, Capn5, Cby1, Ccdc134, Ccno, Cd63, Cdk6, Cdpf1, Chrdl1, Cited1, Copz1, Coq8a, Cox14,
Cox6c, Cpne2, Crabp1, Crip2, Crispld2, Csnk1e, Ctdspl, Cthrc1, Cyb5r3, CYHR1, Cyrib, Dbx2, Dcaf13, Desi1, Dgat1, Dhcr24, Dhcr7, Disp3, Dmc1, Dnah1, Dnmt3b, Dnmt3l, Dpysl3, Dpysl5, Dtd1,
Dusp2, Eci1, Eef1d, Eef2k, Efcab10, Efr3a, Eif3d, Eif3e, Eif3l, Eif4b, Eif5a2, Emc2, Eno3, Entpd2, Eny2, Epb41l4a, Ephb4, Ephx2, Fam171a1, Fam174c, Fam90a1b, Fbxl6, Fbxo32, Fbxo40, Fkbp9,
Galnt12, Galnt6, Garnl3, Gcat, Gfra3, Gfus, Glipr2, Gnb5, Gng13, Grb10, Gtse1, Guca1a, Hgh1, Hrh1, Hspa2, Dap, Igfbp2, Jam3, Josd1, Jrk, Kansl2, Kit, Klhl13, Klrg2, Lamtor4,
Lancl3, Lbhd2, Letmd1, Lhx6, Lmo1, Lrp8, Ly6k, Mei1, Mei4, Mfge8, Mfng, Mfsd2a, Mgll, Mief1, Mpped1, Mroh1, Mtbp, Mtdh, Mthfd2, Mycl, Mzt2, Ncaph2, Ndrg1, Ndrg4, Ndufa6,
Ndufb9, Nedd8, Ninj1, Nol12, Npnt, Nppc, Nrtn, Nt5dc2, Otud6a, Ovol1, Oxct1, Oxr1, Pcbp2, Pck2, Pdp2, Pdxk, Pfkm, Pgd, Phf5a, Pla2g6, Plcd1, Plod1, Pmm1, Pnma5, Rbp4,
Polr2f, Polr2k, Prrt1, Pth1r, Ptk2, Pts, Pycr3, Pygo1, Rab11fip4, Rabl2, Racgap1, Rad21, Rangap1, Rbm46, Rbp1, Rbpj-ps3, Rbx1, Reln, Rhpn1, Rims1, Ripk3, Rnd2, Ropn1l, Rps2, Rps6ka6,
Scube1, Scube3, Sgsm3, Shank2, Siral2, Slc11a2, Slc38a2, Slc44a4, Slc4a11, Slc61a1, Slc6a6, Smagp, Smc1b, Snu13, Spata22, Spats2, Spryd3, Srd5a1, St13, Steap1, Stra8, Sub1, Tarbp2, Tars1, Tcea3,
Tef, Tet3, Tmem106c, Tmem107, Tmem141, Tomm22, Top1mt, Trib3, Ttc27, Ttc33, Ttc38, Tuba4a, Tubgcp6, Txn2, Upp1, Ush1c, Xrcc6, Zbed4, Zcrb1, Zfp41, Zfp622, Zfp647, Zfp707, Zfp740, Zswim5
